# CRCGN016_MCF10A.TP53.M_24H:N10

Organism: Homo sapiens
Source: Harmonizome dataset Carcinogenome Chemical Perturbation Carcinogenicity Signatures
Set type: small molecule perturbation
Association: gene-small molecule perturbation associations by differential expression of gene following small molecule perturbation
Measurement: gene expression by L1000 assay

urethane 105.29 um perturbation at 24 h in MCF10A.TP53.M (Carcinogenome)

Increased expression (7):
MYLK, UBQLN2, ACAA1, CASP7, EDEM1, CADM1, SPARCL1

Decreased expression (8):
- ACOT9 (acyl-CoA thioesterase 9)
- NLRP4 (NLR family pyrin domain containing 4)
- TARBP1 (tRNA guanosine 2 -O-methyltransferase TARBP1)
- ISOC1 (isochorismatase domain containing 1)
- MAPKAPK3 (MAPK activated protein kinase 3)
- STK25 (serine/threonine kinase 25)
- CEBPZ (CCAAT enhancer binding protein zeta)
- TNFRSF12A (TNF receptor superfamily member 12A)
